# GDF9

Organism: Homo sapiens
Source: Harmonizome dataset CM4AI KOLF21J CRISPRi Gene Perturbation Atlas
Set type: gene perturbation
Association: gene-gene perturbation associations by differential expression of gene A following perturbation of gene B
Measurement: gene expression by RNA-seq

growth differentiation factor 9. This gene encodes a member of the transforming growth factor-beta superfamily. The encoded preproprotein is processed into a secreted factor that is required for ovarian folliculogenesis. Alternative splicing results in multiple transcript variants. [provided by RefSeq, Jan 2014] (NCBI Entrez Gene Database, 2661)

Increased expression (314):
ARL11 MST1R SHISA3 SYCP3 SLC16A8 NLRP7 CORIN BEST2 MROH5 PON3 GDPD4 P2RX1 KCNJ8 SOX7 ENDOD1 POTEF TIGD2 MYT1L SNTN KCNH1 SHISA8 PLEKHN1 PADI2 MFAP4 NALCN
MYL5 RASSF9 CFAP47 TENT5D TMEM200C KISS1R HMX2 ROPN1B NR2E3 MYBPC1 DLL4 C8orf48 LGI1 C8orf74 NPIPA7 KNG1 TOMM20L SPINK1 CABP4 PPBP NDST4 PCDHB1 HES4 BRINP2 IL5RA
DPEP2 SPINK13 DPEP1 PDZD9 PDZD7 CCDC62 FAM90A1 CD300A LRG1 ADGB NFAM1 ADH1A GYPB RAG1 TNFAIP3 MS4A15 GLRA3 RGPD4 ELSPBP1 AIFM3 TMEM100 LRRC55 FOXR1 ANKK1 PTH2
DLX4 SLC28A2 C19orf67 ALOX12 PRR20G SIM1 SLC2A2 APOBEC3G ZSCAN30 PROC GC CATSPERT ZNF441 FAM228A CSAG3 CNTN6 ABCB11 SPDYE8 GDF6 VN1R2 PACC1 SMIM47 SYT15B C17orf113 ACP7
EZHIP CFAP276 TERB1 ATP5MGL ALKAL1 RTL5 HJV CCN6 PLAAT4 GUCY1A1 PNPLA1 HAL TAS1R1 SLC35D3 COX7A1 IZUMO4 IZUMO1 DDX47 P2RY8 COL19A1 NAPSA SPOCK2 MAP3K7CL FAM167B USP26
RXFP1 LIPH CCIN TLE6 RGS22 TACR2 FOXI2 C1QTNF8 GDF10 MSX1 TMEM236 TMEM235 CD79B CD48 ZSWIM2 AKR1D1 ERVFRD-1 PCDHB11 HPCAL4 NPAS4 PTPN20 ZC3H11D DMTN ZNF843 SULT2B1
EGR2 FBXO47 KLK11 PF4 PTPN22 NEIL1 CHRM1 SPHKAP PRRX1 NT5DC4 ALOX15B ARL13A PRAM1 OCM TBC1D28 KLK15 BRDT TBXA2R THTPA CXCR6 IRGM OLFML1 GCOM1 HSPA1L SCT
MKRN3 FAM209B CRHR1 ZCCHC12 MRLN EXTL1 ZCCHC18 PPP1R14D SEC14L6 SERPINA5 MUC16 CERKL LRRIQ3 ACOT12 CXorf58 UNC5A CCDC87 RNASE9 BTBD16 BHMT SNAI2 PLA2G2A SLC22A9 PLA2G5 CORO6
CAPS SLC36A3 GOLGA8T ATG4A GOLGA8H SYTL5 ABCA4 SERPINB3 GPR149 TSPAN16 SDSL TGM6 ALDH3A1 DCT A1CF FOXP3 DAW1 PENK PPP1R3E VPS37D PF4V1 CLUL1 FXYD2 N4BP2L1 OR6B1
KCTD19 ZNF396 IL33 ANXA1 EVI2B ADRA2B ENO3 LACC1 GRM2 HBEGF CGREF1 NRG2 CCN1 GUCA1B PDPK1 NBEA CCNT1 TBCE APBA1 C22orf23 SLC24A2 TCF20 ANKRD30BL SEMA6B SEPTIN10
LRRC51 PGP CUL2 POLR1E MT2A SAMD12 SLC30A1 CARD11 ATP2B2 SUPT3H IL11RA CLCN6 PHKA1 CTDSPL2 DTNA AHCTF1 PLIN3 ENKUR DAAM1 PRMT3 GANC GRID2 YEATS2 PLXDC2 FGD3
HPRT1 CCDC134 ABCA1 SEC63 PPP2R2B GPR183 SLC22A4 NBPF20 SLC5A12 MAFB ALPK1 MANSC1 DBP ARHGEF6 SUMO4 GOLGA4 TAS2R30 HSPB8 CCDC91 EDF1 TBC1D8B EYA1 ABCB6 SGSM2 MELK
ZNF154 CTIF RCBTB1 SOX5 TTC17 SYNDIG1 DDIT4 KIF5C ADGRG2 RAB6A PLBD1 BST2 TIAM2 ATP10D

Decreased expression (116):
UBASH3B, RASGRP4, MCF2, HTR3A, PYCR3, SPTLC3, CACNG5, DPPA5, ZFYVE19, TBX19, DYDC1, IRX3, YOD1, C22orf15, MPZL2, CA9, WBP2NL, CRLF2, KIF12, GUCY2F, UQCRQ, MAB21L1, GABRR1, MPZL3, SLC7A14,
PCDHA11, NSG2, ABLIM3, CFAP90, DYNLT5, TMEM255B, HLA-DQB1, KLK4, KLK8, TEX11, USP2, MID1IP1, CDAN1, PAIP2, NASP, SEC11C, H2AC6, MYD88, CA2, EML6, LRRC49, SH3RF3, STX1A, ZNF442, SMAD2,
NHP2, FRS2, ABCF1, CHST4, TSPAN11, ERICH5, RBM19, ZNF668, RHBDF1, ZCCHC9, DTD1, EML5, NIFK, PIGG, LIFR, ZFYVE16, NOPCHAP1, TMEM17, NPAS2, MED21, ZNF77, KIF20A, SFPQ, RPL36, CCR5AS,
FBXW9, ARF3, ARK2C, CXCL12, PWP2, GGA3, CKAP2L, ZFP91, LEFTY2, GSTA4, UBE2V1, PPM1J, CCKBR, MSI1, DIAPH1, HAUS7, PLEKHA8, SLC71A2, IRF2BPL, PSMA2, TRMT2B, RPL22L1, IRAK1BP1, KLHDC3, BOC,
GLS2, HM13, SCYL2, KIF1A, RNF212B, NPIPB13, KDM3B, NBPF15, FAXDC2, ACIN1, ATP7B, GDI2, BEND7, SKIC8, PIGS, FXN
